Organism: Homo sapiens
Source: Enrichr library LINCS L1000 Chem Pert
Set type: genes differentially expressed after treatment with a drug or compound
Resource: https://clue.io/

Up-regulated or higher (82):
CA5BP1, ACSL5, MNAT1, ARID5B, CCDC144A, ADD3, ATP2A2, ADO, BTG3, CST8, MBNL1, AAGAB, ERG, HEXA, CLSPN, PTPRC, GYPA, CD84, FLNA, DNAJC6, EPN2, EPB41L2, ATF7IP, HPRT1, CREBBP,
PTGDR, CALM1, CHEK2, CASP6, ACTL7B, DNAJB4, CCNA2, APOE, JPT2, PIK3C2B, ATRX, HSD17B6, CDKN2A, CDC14A, CACNA1D, ATP2C1, CD93, PLS1, APBB2, FN1, PIGB, H2AZ1, CLCN7, BCAT1, C2,
CTBP2, LSM14A, REX1BD, ALDH6A1, NUP210, ZNF451, CYP2R1, DHRS2, GLP1R, BAX, ACSBG1, ACKR4, ADH5, TRAPPC6A, HRH3, P2RY13, PROS1, SPP1, CDKN1C, EDEM3, ME2, HTRA1, BAIAP2, DYNLL1, TOPBP1,
FLT1, C5, AMDHD2, BABAM2, BLCAP, CDKL1, AZI2

Down-regulated or lower (107):
ACTB, ACTR5, ADGRA2, ADGRE3, ADM, AEBP1, AKT1, AMH, ANKHD1, AP1S1, AP2B1, APAF1, ARHGAP19, ARHGAP26, ARL1, ARMC8, ASTN1, ATP6V0A1, ATP6V0A2, ATP8B4, BACH1, BCKDHB, BCL6, BTF3P11, BTN3A1,
C6orf62, C7, CARD8, CCNC, CDC16, CDKL5, CDKN2D, CES3, CHML, CHRNA4, CNOT4, COA1, COCH, COX5B, COX6A1, CYP1A2, DAXX, DCAKD, DEGS1, DLGAP1, DUSP3, EED, EIF4EBP1, FGF14, FOLH1,
FXYD7, GABRG2, GAS7, GK, GPX7, GRK3, GTPBP4, GUCA2B, GUCY1A2, H2AC4, H2AC6, HNRNPC, IARS2, IFFO1, IFI44L, IGF2R, IGFALS, IL1B, INTS9, IREB2, IRF1, ITGA8, KCNJ12, KIF3B, LAGE3,
LSR, MAPRE3, MYL9, NPAS2, NPEPL1, NR4A2, NRIP3, OXCT1, PHC1, PLEKHH3, PLXNB2, PPIA, PRDM2, PRDM4, PRR5, PSMG1, PTPRC, PTPRK, REEP4, SMNDC1, SNHG20, SPTAN1, STAT5B, TAFAZZIN, TGFBR2,
TGM1, TRAM2, TRAPPC13, ZC2HC1C, ZNF821, ZNF83, ZNF862

Set: CPC001 VCAP 24H-norethindrone-10.0
